Organism: Homo sapiens
Source: CM4AI KOLF21J CRISPRi Gene Perturbation Atlas, Harmonizome

Up-regulated genes (279):
CYSLTR1, MBP, PLAU, ZIC4, CD86, PPP1R3G, MRLN, MOB3B, POMZP3, FAM9C, BAG2, IL36R, ZMAT5, PTK6, PLB1, MARCKS, HES7, RAB23, CPO, COX7A2, PIK3C2A, ASGR2, DEAF1, CDK5, TPRN,
LEP, OLFM3, MS4A5, KRT222, PEAK3, CHSY1, MYMK, OR2A1, ZC3H11C, CEP295NL, SLC25A31, LRRC74A, FOXD1, ZNF618, ANKRD39, MMADHC, CISD3, ANKRD55, FSCN2, MIOX, HMGB1, TFRC, DIO1, ZNF726, PPP1R21,
TEC, PRSS36, RNASE9, CFAP206, HNF1B, MYCBP2, EBI3, MYT1L, PPM1L, IL17C, ISLR, MYH9, TMPRSS7, NLRP1, PHLPP1, SLC22A25, ABCC11, HHIPL2, TXNDC8, AGPAT3, CBR4, TRIM68, GJB1, APLN, RBBP8NL,
SAA4, RHEX, HBD, C20orf204, PUM3, GRSF1, ABCB11, B4GALNT1, EMP1, LRRC10B, ABCD4, LDHAL6B, CACNA1C, NVL, CTSF, WFDC10A, NOL10, S100A1, YBEY, CCDC190, TBX20, TRIM4, CIB3, IFITM5, TBP,
NIM1K, CD274, ZNF674, ARHGAP36, H4C16, SLC23A3, PHOSPHO1, GH1, CELA2A, SLC22A16, WFDC6, ROPN1B, DDX42, GPR6, FGF5, EDN2, OR6B3, PTPN7, SNPH, BIRC3, CIMAP1B, SEBOX, CLCNKB, CD109, CLEC20A,
CLRN3, CRYGA, SLC39A12, LY6G6D, TOR4A, ABCA4, KRT12, HDX, MT1A, LCN12, SLC28A2, TFEC, SIPA1L2, ECD, FYB1, TMIGD3, SH2D1B, RTBDN, ARHGDIB, CHST9, ARAP2, MRPL35, IL19, ADAM8, HTR6,
CXCR5, KCNF1, NTRK2, ABCA8, LDHC, IL12A, CAMSAP3, TGM1, LTB4R2, ZNF805, MAEL, DYTN, LIMS4, CHST5, ALX1, FIBIN, MTMR2, SLC30A2, TMEM131, TLL2, PLPP4, SLFN12L, TCHHL1, ARC, KCNK15,
CLDN9, AMMECR1L, NXPE1, GFER, ZNF470, MRPL10, SSMEM1, SOX2, AMER3, ANP32B, RPL31, HHEX, SPAG6, DBH, DLX2, CCDC121, ART4, ELOVL1, PPP1R14D, PCDHGA4, ANKRD30B, SSTR1, BHMT2, RD3, ZBTB16,
RASL10A, GRIN1, CCDC154, MRPS6, CCDC198, ERC1, TMEM121, CNNM2, PODXL, MADCAM1, ARMH2, EPB41L4A, ADAM2, UGT1A8, PNPT1, GPR85, SFI1, F7, KIDINS220, KHDC3L, NDP, MDFIC2, MLF2, CD8A, PCDHGC3,
FRG2C, SSR2, ROPN1, LRP3, TDRD10, AJM1, TRIML2, SIKE1, NIT1, TUBA3D, BTG4, RANBP3L, OASL, ZC3H12D, ACP4, HTR1B, MS4A4A, MPL, USP16, CAPN3, TACR2, APLP1, RXFP1, COL23A1, GDNF,
LORICRIN, SLC51B, DSPP, TMEM270, CEMP1, LCT, PADI4, OSGIN1, IGF1R, SLC8A3, PRELP, DUSP29, MYO7B, RNF148, TMEM216, RHOT2, MUC22, SLFN14, CACNA2D4, A1CF, AGAP2, SIRAL2, TPCN1, SESN3, EFCAB6,
SLC22A11, SLC6A3, TTC9B, NUGGC

Silenced gene: ZNF322
